Organism: Homo sapiens
Source: Enrichr library HDSigDB Human 2021
Set type: gene signatures collected for Huntington's disease research
Resource: https://www.hdinhd.org/

Genes (92):
SLC51B ADAMTS2 FAM180A GALNT11 CCDC3 AASS EMP1 GCC1 DPEP1 SREBF1 BCO1 MIPOL1 GSTM1 ADAMTSL3 CCAR1 FBLN5 STAT3 GSTA5 PTGDS CEP85 CREB3L2 CDKN1A COL1A1 R3HCC1L ARMCX4
SMOC2 HTRA1 ASS1 HTRA3 TRIL RAPGEF4 TNXB PCSK9 TNXA LTBP1 GSTA1 GSTA3 ALG14 GPX3 TENT5C WNT9B SLC1A5 EIF4EBP3 GSTA2 WT1 OAT ZBTB16 PDGFB SLC17A1 DSG1
ADAMTSL2 WNT4 LOXL1 MAP3K5 CD24 DCLK2 ABCB11 TNFRSF19 ZNF618 MMP2 CTIF GSTM5 ACKR3 HNF4A UGT1A10 CAPN6 ESM1 PODN NR1I2 MIPEP RBP1 CDIP1 METTL27 RGS5 UGT1A9
DPT PECR MMP23B NFXL1 UGT1A7 IL6R PLIN2 UGT1A8 CRYL1 ACAT2 CTH TCF21 SLC25A22 OLFML3 IL1R1 TACC2 LHX6

Gene list: Differentially Expressed Genes In The Liver Of 10 Mon HD Q140 Mice Vs Q20 GSE78273
Study: GSE78273
